BRD-K73261664
Homo sapiens, Harmonizome dataset LINCS L1000 CMAP Chemical Perturbation Consensus Signatures

Set type: small molecule perturbation
Association: gene-small molecule associations by differential expression of gene following small molecule perturbation
Measurement: gene expression by L1000 assay

Increased expression (6):
MGAM, ALPG, KDM4C, TRANK1, TCF7, POLG2

Decreased expression (10):
RUVBL1 TBP SPA17 CDKL2 MED31 ACAT1 PRPH2 FRS2 EXOSC9 CENPA
